Set: CPC006 PL21 6H-16-hydroxytriptolide-0.08
Species: Homo sapiens
Database: Enrichr library LINCS L1000 Chem Pert
Set type: genes differentially expressed after treatment with a drug or compound
Resource: https://clue.io/

Up-regulated or higher (79):
- ABCD3 (ATP binding cassette subfamily D member 3)
- ACRV1 (acrosomal vesicle protein 1)
- ADCYAP1 (adenylate cyclase activating polypeptide 1)
- ADI1 (acireductone dioxygenase 1)
- AFF1 (ALF transcription elongation factor 1)
- ALG12 (ALG12 alpha-1,6-mannosyltransferase)
- AP2S1 (adaptor related protein complex 2 subunit sigma 1)
- AP3S2 (adaptor related protein complex 3 subunit sigma 2)
- APBB2 (amyloid beta precursor protein binding family B member 2)
- APOA1 (apolipoprotein A1)
- ARAP2 (ArfGAP with RhoGAP domain, ankyrin repeat and PH domain 2)
- BCAP29 (B cell receptor associated protein 29)
- BTD (biotinidase)
- C2orf72 (chromosome 2 open reading frame 72)
- CACTIN (cactin, spliceosome C complex subunit)
- CALY (calcyon neuron specific vesicular protein)
- CAPZA2 (capping actin protein of muscle Z-line subunit alpha 2)
- CCNO (cyclin O)
- CDKL3 (cyclin dependent kinase like 3)
- CEP164 (centrosomal protein 164)
- CFH (complement factor H)
- CHCHD7 (coiled-coil-helix-coiled-coil-helix domain containing 7)
- CTAGE11P (CTAGE family member 11, pseudogene)
- DPM2 (dolichyl-phosphate mannosyltransferase subunit 2, regulatory)
- DSP (desmoplakin)
- DTNA (dystrobrevin alpha)
- EDRF1 (erythroid differentiation regulatory factor 1)
- ELK1 (ETS transcription factor ELK1)
- ELK4 (ETS transcription factor ELK4)
- EPB41L1 (erythrocyte membrane protein band 4.1 like 1)
- ESYT1 (extended synaptotagmin 1)
- ETAA1 (ETAA1 activator of ATR kinase)
- FAM53B (family with sequence similarity 53 member B)
- FGF8 (fibroblast growth factor 8)
- GAA (alpha glucosidase)
- GALR2 (galanin receptor 2)
- GAS2L1 (growth arrest specific 2 like 1)
- GINS3 (GINS complex subunit 3)
- GNAO1 (G protein subunit alpha o1)
- GREM1 (gremlin 1, DAN family BMP antagonist)
- HAVCR1 (hepatitis A virus cellular receptor 1)
- HRC (histidine rich calcium binding protein)
- HTR3A (5-hydroxytryptamine receptor 3A)
- IDH1 (isocitrate dehydrogenase (NADP(+)) 1)
- IDUA (alpha-L-iduronidase)
- IFIT2 (interferon induced protein with tetratricopeptide repeats 2)
- IFT122 (intraflagellar transport 122)
- IFT74 (intraflagellar transport 74)
- JPH3 (junctophilin 3)
- KCNA2 (potassium voltage-gated channel subfamily A member 2)
- LINC00472 (long independently transcribed non-coding RNA 472)
- MAB21L1 (mab-21 like 1)
- MEST (mesoderm specific transcript)
- NFIB (nuclear factor I B)
- NOLC1 (nucleolar and coiled-body phosphoprotein 1)
- NPAS1 (neuronal PAS domain protein 1)
- NR1H2 (nuclear receptor subfamily 1 group H member 2)
- NTRK2 (neurotrophic receptor tyrosine kinase 2)
- PKLR (pyruvate kinase L/R)
- RAB3GAP2 (RAB3 GTPase activating non-catalytic protein subunit 2)
- RABGAP1 (RAB GTPase activating protein 1)
- RETREG2 (reticulophagy regulator family member 2)
- RPAP1 (RNA polymerase II associated protein 1)
- RRP12 (ribosomal RNA processing 12 homolog)
- SMYD3 (SET and MYND domain containing 3)
- SRCAP (Snf2 related CREBBP activator protein)
- SYNRG (synergin gamma)
- TAF4 (TATA-box binding protein associated factor 4)
- TAOK2 (TAO kinase 2)
- TIPARP (TCDD inducible poly(ADP-ribose) polymerase)
- TJAP1 (tight junction associated protein 1)
- TRIM13 (tripartite motif containing 13)
- WFDC8 (WAP four-disulfide core domain 8)
- WNT7A (Wnt family member 7A)
- YME1L1 (YME1 like 1 ATPase)
- YRDC (yrdC N6-threonylcarbamoyltransferase domain containing)
- ZNF430 (zinc finger protein 430)
- ZNF512B (zinc finger protein 512B)
- ZSCAN32 (zinc finger and SCAN domain containing 32)

Down-regulated or lower (110):
CBR3, XBP1, CSH1, TIMP2, ACTB, BCAT2, MNAT1, SKIC2, FAM149A, SMNDC1, TASOR2, FBN1, FNBP1, STUB1, JADE2, HROB, EIF4A1, ICAM3, PPIL2, AOAH, ATP2B2, APBB2, LHX1, ASIC2, BTG3,
BCKDK, ACAP1, CCDC9, CRYGA, ATP8B4, ARHGAP25, ARSL, CCND3, EML3, DDB2, DBI, CD63, NMT1, DDX4, DBH, CEBPB, EED, CASP3, FOXO4, CYLD, BIRC7, FMNL1, ACAT1, CREBL2, KXD1,
HFE, ABCA4, ATP2C1, CRYGC, CENPC, JMJD6, KHDC4, CRYGB, PLS1, HSD17B11, KIAA0485, CCL5, STAT5B, MTERF3, MAP2K5, CCKBR, ADAM22, CTF1, ZNF586, DYNLL1, CALM1, CHTOP, PIK3C3, SLC27A3, FAM13A,
AUP1, ABCC3, BSPRY, MBNL1, KIF20A, ABCF1, ADCY2, C3, ASAH1, GATA3, RAB3GAP1, DNAJC4, CCDC144A, BCL10, PIK3R3, ZNF451, TLE6, PPP2R5B, LPGAT1, NRAS, KLHL21, ASB1, FCAR, PPAT, EDNRB,
ALMS1, DAP, ENTREP3, CACNB1, NOTCH1, MACF1, COL4A3, APRT, DAXX, DMAC2L
